Organism: Homo sapiens
Source: Enrichr library LINCS L1000 Chem Pert
Set type: genes differentially expressed after treatment with a drug or compound
Resource: https://clue.io/

Up-regulated or higher (72):
BHLHE41 SPEN RALBP1 IL27RA CHGA SMC3 BCL6 NOX1 KDM5B DTNA RBM48 ATG13 MYOZ1 NEU2 XK TMEM161A SLC26A1 HAVCR1 PRAMEF11 HUS1 TMPRSS3 HNRNPA3 MAP2K2 NPM1 CBFA2T2
KIR2DS5 ATG3 BMP8A SYNRG ATP2B1 DPY19L4 PKIG PRLR PREPL MAP4K5 ANGPT2 CASP1 TMT1A ATG12 GAR1 ALPK1 ATP5F1D GSTM1 OPRM1 POU4F3 TOX4 ACOX1 INHBE NOX4 NPRL2
PRNP PMAIP1 DNPH1 PNOC TIPARP HFE NARS1 DEFB1 DCAF11 LRRC15 MYLK HILPDA ORC1 HOXB8 PVR KRIT1 RREB1 CLTB RETREG2 G3BP2 CDY1 MARF1

Down-regulated or lower (69):
ABCA5, ABCA6, ABHD2, ACO1, ADH5, ADRA1A, AFM, AGXT, ANGEL2, AOX1, AP1M2, APOC4, ARPC2, ARPP19, ASGR2, ASPHD1, ASPN, ATG9A, AURKA, BLOC1S1, BRCA2, BTF3, CACYBP, CALCRL, CALM1,
CBLL1, CCHCR1, CCR9, CD84, CHIC2, CLCN7, CORO1A, CREB3L1, CREBL2, CROCC, CTSE, DAG1, DAXX, DLEC1, DMAC2L, DSG2, GMNN, GNL3L, HDGFL3, HESX1, IL13RA1, IL16, IL21R, ILK, LPGAT1,
LYRM1, MAPKAPK2, MYCBP2, NAXD, NOL3, NPEPL1, NUS1P3, PKLR, PLSCR3, PSMD2, PSME2, RAB11B, RAB11FIP2, RASGRF1, RECK, REEP4, SCAND1, TBXA2R, ZNF79

Set: CPC006 OV7 6H-ag14361-25.0
